Silenced gene: LMX1A
Species: Homo sapiens
Database: CM4AI KOLF21J CRISPRi Gene Perturbation Atlas, Harmonizome

Up-regulated genes (240):
A3GALT2, AADACL3, ABCB8, ABCD2, ACER1, ACKR2, ACKR5, ACVRL1, ADAT1, ADGRG1, ADRA1B, AGXT2, AKIP1, ALOX5AP, ALOXE3, AMDHD1, AMER2, ANGPTL3, ANKRD20A1, AOC1, APOBEC4, AQP2, ARHGAP20, ARHGAP36, ARHGEF15,
ARMC12, ARMCX5-GPRASP2, ATG101, ATOH8, ATP13A2, AZU1, BCL9L, BEAN1, C22orf42, C3orf22, C5orf15, C7orf33, CATSPERT, CD200, CD300LF, CDC42EP3, CDCP2, CDH8, CDK5R2, CDKN2B, CDKN3, CEACAM20, CEBPD, CFAP276, CFHR3,
CHMP5, CIMAP1B, CIMAP2, CIMIP3, CLCN2, CLDN9, CLK4, CMTM2, CMTM3, CMYA5, COL20A1, CPXCR1, CROCC2, CRTC3, CSF3R, CTDSP2, CYP2A6, CYP2C18, CYP2C9, CYP3A4, CYP3A7, DAND5, DBI, DBX2, DES,
DGAT2L6, DLX4, DND1, DPPA3, EFCAB9, EMB, EN1, EPCIP, EPS8L2, FAM186A, FKBP8, FMO2, FOXS1, FXYD3, GABARAPL1, GABRE, GAL3ST2, GALNTL5, GALR3, GATA3, GBP2, GDF10, GDF3, GEMIN2, GGN,
GHR, GLP2R, GNRHR, GOLGA6A, GOLGA6B, GPHB5, GPR108, GPR52, GPR62, GREM1, GRK1, GSTM5, GZMM, H2BC3, HEATR9, HMGB2, HSD11B1L, HSPA1B, HTR6, IER3, IFIT2, IGFL2, IKZF1, IL10RA, IQCJ,
ITPKA, KAZALD1, KCNJ15, KIF19, KIR2DL1, KPTN, KRT78, LAMTOR2, LARP1B, LDHC, LECT2, LIPI, LMX1A, LORICRIN, LRRC32, LRRC43, LRRC70, LSP1, LY96, LYPD5, LYRM2, MAL2, MAP3K19, MAPRE2, MGAM2,
MGST3, MLN, MOV10L1, MPO, MS4A3, MTERF3, MYH7B, MYMK, NEUROD4, NGRN, NMBR, NR0B1, NR1I3, NUTM2G, NXF2, ODF1, OLFM4, OR14A16, OR14J1, OR2AT4, OR8D1, OR9A2, OSGEPL1, PAX2, PCDHAC2,
PDC, PGAM4, PGRMC1, PI15, PIGBOS1, PLPP4, PLVAP, PSMA8, PTGER3, PTH2, PTPN7, RBM23, RBM34, RGS17, RHOA, RNASEH2A, RNF122, RNF148, RNF212, RPL26, RPS15A, RPS28, RSPH1, SCG5, SEPTIN14,
SERINC4, SERPINC1, SET, SHOX2, SINHCAF, SLC25A41, SLC60A1, SLFN12, SOX18, SPON2, SRSF3, SSTR3, ST18, STMND1, STPG3, SUPT20HL1, TACSTD2, TBC1D28, TCEA3, TIMD4, TLR8, TMEM176B, TMEM186, TMEM238L, TMEM270,
TPBGL, TPM1, TSGA10IP, TTC36, UBA7, UBXN7, UNC45B, VSTM1, WFDC11, WNT2, XCR1, ZNF138, ZNF670, ZPBP, ZSWIM2
